# LJP007 A375 24H-CGP-60474-0.04

Organism: Homo sapiens
Source: Enrichr library LINCS L1000 Chem Pert
Set type: genes differentially expressed after treatment with a drug or compound
Resource: https://clue.io/

Up-regulated or higher (192):
ACKR3, ADAMTS1, ADCY1, ADD3, ADH1B, ADH5, ALDH5A1, AOX1, AQP1, ASMTL, ASPN, ATF3, ATM, ATP1A2, ATP2B1, BAG2, BBLN, BEX1, BHLHE40, BTG2, C1orf54, CADM1, CALD1, CAV1, CCL4,
CCL8, CCN1, CCND2, CD1C, CD55, CD93, CDC42, CDH11, CES1, CFLAR, CHAC1, CILP, CITED2, CKB, CLGN, CLU, COG5, COL1A1, COL21A1, COL2A1, COL4A5, COL6A3, COLEC12, COPS7A, CPE,
CPM, CPVL, CSPG5, CSRP2, CTNND2, CYFIP2, CYRIA, DNPH1, DUSP1, DUSP6, EDNRA, EFEMP1, EGR1, EGR2, EGR3, EID1, ELN, ELOVL5, EMP1, EPB41L3, EXPH5, EZR, F3, FBLN1, FGFR3,
FGL2, FMO2, FOLH1, FOSB, FOXF1, G0S2, GALNT12, GHR, GLT8D2, GLUL, GPM6A, GPX1, GREB1, GSTA4, GSTM3, GUK1, GULP1, GUSBP3, H1-2, HEG1, HLA-C, HLA-F, HLA-G, HMGN5, HP,
ICAM3, ID3, ID4, IDH1, IDO1, IER3, IFIT2, IFITM1, IL1R1, IL6ST, INHBA, ISG15, ITM2A, JUNB, JUND, KCNJ2, LAMP5, LAPTM4B, LEF1, LRRC17, LTBP1, LYN, LYPD1, MAOA, MAPKAPK3,
MDM2, MEIS1, MN1, MSRA, MXRA5, MYC, NCAM1, NELL2, NGRN, NID2, NR4A1, NR4A2, NR4A3, NTM, ORAI2, ORM1, P4HTM, PARM1, PCOLCE2, PDIA3, PDLIM5, PFKL, PHKA1, PLPPR4, PRAME,
PRKAR2B, PRKCB, PTGS1, PTN, PTPRD, RAMP1, RASGRP1, RBP1, REG1A, RGS4, RGS5, RHOBTB3, RHOC, RRP12, RSAD2, SCG2, SERPINA1, SERPING1, SHC1, SMYD3, SORD, SOX17, SPARCL1, STC1, SULF1,
TBC1D9B, TCF4, TFPI2, TIPARP, TKTL1, TMEM259, TRBC1, TSPAN1, TSPAN7, TTC3, TYROBP, UCHL1, WLS, ZFPM2, ZNF264, ZNF331, ZSCAN18

Down-regulated or lower (105):
ACSL1, ACSL3, ADGRG6, AKAP1, AMIGO2, ATMIN, ATP1A1, ATP1B1, C2CD5, CA12, CA2, CALML5, CCNA2, CCNB2, CD164, CDC20, CDC25B, CEACAM1, CEACAM5, CHI3L2, CTSH, CXCL5, DEK, DNAJB1, DNAJB6,
DPH2, ELF5, FCGBP, FSCN1, GABRP, GDI2, HK1, HPGD, HSPA8, HSPH1, IDH3B, IDI1, JCHAIN, JMJD6, KCNN4, KLK11, KLK5, KLK6, KPNB1, KRT14, KRT17, KRT23, KRT6B, KRT7, LTF,
MAPKAPK2, MARCKSL1, MELK, MICU2, MYBPC1, NOP56, NUP62, PCNA, PFKP, PI3, PLIN2, PLK1, PMP22, PNP, PRPF4, PTGDS, PTPN12, PTX3, PUF60, RAE1, RASSF2, RBM34, RFC3, RNPS1, S100A7,
S100A8, S100P, SERPINB5, SHB, SLC12A2, SLC16A3, SLC1A1, SLC38A2, SLC5A3, SNRPB, SNRPB2, SPINK1, SPRR1A, SUV39H1, SYNCRIP, TBC1D4, TBL1XR1, TCN1, TFAP2B, TGFBR2, TIMM9, TM9SF3, TOB1, TOP2A, TXLNA,
TYMS, UBE2C, WASHC4, ZDHHC7, ZMYM2
